CPD003 MCF7 6H-toltrazuril-10.0
Homo sapiens, Enrichr library LINCS L1000 Chem Pert

Set type: genes differentially expressed after treatment with a drug or compound
Resource: https://clue.io/

Up-regulated or higher (80):
- ACADL (acyl-CoA dehydrogenase long chain)
- ACRV1 (acrosomal vesicle protein 1)
- ACTL7A (actin like 7A)
- ACVR2B (activin A receptor type 2B)
- ADAMTS7 (ADAM metallopeptidase with thrombospondin type 1 motif 7)
- ADAMTS8 (ADAM metallopeptidase with thrombospondin type 1 motif 8)
- ALDOB (aldolase, fructose-bisphosphate B)
- AMZ2 (archaelysin family metallopeptidase 2)
- ANKRA2 (ankyrin repeat family A member 2)
- ANKRD12 (ankyrin repeat domain 12)
- AP1S1 (adaptor related protein complex 1 subunit sigma 1)
- AP1S2 (adaptor related protein complex 1 subunit sigma 2)
- AP3S2 (adaptor related protein complex 3 subunit sigma 2)
- APOE (apolipoprotein E)
- APOOL (apolipoprotein O like)
- ARF6 (ARF GTPase 6)
- ARHGAP35 (Rho GTPase activating protein 35)
- ARL2BP (ARF like GTPase 2 binding protein)
- ASAP3 (ArfGAP with SH3 domain, ankyrin repeat and PH domain 3)
- ASMT (acetylserotonin O-methyltransferase)
- ATG12 (autophagy related 12)
- ATP6V0C (ATPase H+ transporting V0 subunit c)
- ATXN7L1 (ataxin 7 like 1)
- AVP (arginine vasopressin)
- BAD (BCL2 associated agonist of cell death)
- BFAR (bifunctional apoptosis regulator)
- BRCA2 (BRCA2 DNA repair associated)
- BUB1 (BUB1 mitotic checkpoint serine/threonine kinase)
- CASKIN2 (CASK interacting protein 2)
- CBR3 (carbonyl reductase 3)
- CD69 (CD69 molecule)
- CD7 (CD7 molecule)
- CDC14B (cell division cycle 14B)
- CGREF1 (cell growth regulator with EF-hand domain 1)
- CLDN7 (claudin 7)
- CLN3 (CLN3 lysosomal/endosomal transmembrane protein, battenin)
- CPNE6 (copine 6)
- CRB1 (crumbs cell polarity complex component 1)
- DENR (density regulated re-initiation and release factor)
- DOT1L (DOT1 like histone lysine methyltransferase)
- EEF1D (eukaryotic translation elongation factor 1 delta)
- EPB41L1 (erythrocyte membrane protein band 4.1 like 1)
- EYA1 (EYA transcriptional coactivator and phosphatase 1)
- FAM90A1 (family with sequence similarity 90 member A1)
- FASN (fatty acid synthase)
- FBXL6 (F-box and leucine rich repeat protein 6)
- FOXJ3 (forkhead box J3)
- GJB5 (gap junction protein beta 5)
- GOLGB1 (golgin B1)
- GPATCH8 (G-patch domain containing 8)
- GRB10 (growth factor receptor bound protein 10)
- HCG4B (HLA complex group 4B)
- HHEX (hematopoietically expressed homeobox)
- HLA-DQB1 (major histocompatibility complex, class II, DQ beta 1)
- HNRNPL (heterogeneous nuclear ribonucleoprotein L)
- HOXA6 (homeobox A6)
- HPCAL4 (hippocalcin like 4)
- IDH2 (isocitrate dehydrogenase (NADP(+)) 2)
- IFNA2 (interferon alpha 2)
- ITFG2 (integrin alpha FG-GAP repeat containing 2)
- ITPR3 (inositol 1,4,5-trisphosphate receptor type 3)
- KAT7 (lysine acetyltransferase 7)
- KHDRBS3 (KH RNA binding domain containing, signal transduction associated 3)
- LYN (LYN proto-oncogene, Src family tyrosine kinase)
- MBOAT7 (membrane bound acylglycerophosphatidylinositol O-acyltransferase MBOAT7)
- NET1 (neuroepithelial cell transforming 1)
- PAK4 (p21 (RAC1) activated kinase 4)
- PLEKHJ1 (pleckstrin homology domain containing J1)
- PLEKHM1 (pleckstrin homology and RUN domain containing M1)
- PRY (PTPN13 like Y-linked)
- PSMA7 (proteasome 20S subunit alpha 7)
- PTPRJ (protein tyrosine phosphatase receptor type J)
- RUFY2 (RUN and FYVE domain containing 2)
- TCEA2 (transcription elongation factor A2)
- TM9SF3 (transmembrane 9 superfamily member 3)
- TMEM50A (transmembrane protein 50A)
- UTP14A (UTP14A small subunit processome component)
- UTP25 (UTP25 small subunit processome component)
- ZNF862 (zinc finger protein 862)
- ZNF91 (zinc finger protein 91)

Down-regulated or lower (77):
- ABHD4 (abhydrolase domain containing 4, N-acyl phospholipase B)
- ACAA2 (acetyl-CoA acyltransferase 2)
- ACLY (ATP citrate lyase)
- ACSL5 (acyl-CoA synthetase long chain family member 5)
- ADCY9 (adenylate cyclase 9)
- ADK (adenosine kinase)
- AKAP13 (A-kinase anchoring protein 13)
- ANKRD12 (ankyrin repeat domain 12)
- ARMH3 (armadillo like helical domain containing 3)
- ASIC2 (acid sensing ion channel subunit 2)
- ATG9A (autophagy related 9A)
- ATP2B2 (ATPase plasma membrane Ca2+ transporting 2)
- BAG3 (BAG cochaperone 3)
- BECN1 (beclin 1)
- BNIP3 (BCL2 interacting protein 3)
- BSPRY (B-box and SPRY domain containing)
- BTK (Bruton tyrosine kinase)
- CAPG (capping actin protein, gelsolin like)
- CASP1 (caspase 1)
- CBX8 (chromobox 8)
- CCL5 (C-C motif chemokine ligand 5)
- CDK16 (cyclin dependent kinase 16)
- CDT1 (chromatin licensing and DNA replication factor 1)
- CHM (CHM Rab escort protein)
- COLGALT2 (collagen beta(1-O)galactosyltransferase 2)
- CPOX (coproporphyrinogen oxidase)
- CRCT1 (cysteine rich C-terminal 1)
- CTBP2 (C-terminal binding protein 2)
- CTSZ (cathepsin Z)
- CTTN (cortactin)
- CXCR4 (C-X-C motif chemokine receptor 4)
- CXCR5 (C-X-C motif chemokine receptor 5)
- DAPK1 (death associated protein kinase 1)
- DBI (diazepam binding inhibitor, acyl-CoA binding protein)
- DBP (D-box binding PAR bZIP transcription factor)
- DICER1 (dicer 1, ribonuclease III)
- DOCK6 (dedicator of cytokinesis 6)
- FAM234B (family with sequence similarity 234 member B)
- FBXO9 (F-box protein 9)
- FUBP1 (far upstream element binding protein 1)
- GAS2 (growth arrest specific 2)
- GMNN (geminin DNA replication inhibitor)
- H2BC8 (H2B clustered histone 8)
- HEMK1 (HemK methyltransferase 1, mitochondrial release factors N(5)-glutamine)
- HLA-DRA (major histocompatibility complex, class II, DR alpha)
- HMGCR (3-hydroxy-3-methylglutaryl-CoA reductase)
- HTR5A (5-hydroxytryptamine receptor 5A)
- ICA1 (islet cell autoantigen 1)
- IFNGR1 (interferon gamma receptor 1)
- IMPDH1 (inosine monophosphate dehydrogenase 1)
- ITCH (itchy E3 ubiquitin protein ligase)
- KCNMA1 (potassium calcium-activated channel subfamily M alpha 1)
- LOX (lysyl oxidase)
- MAGOHB (mago homolog B, exon junction complex subunit)
- MAPK1IP1L (mitogen-activated protein kinase 1 interacting protein 1 like)
- MFNG (MFNG O-fucosylpeptide 3-beta-N-acetylglucosaminyltransferase)
- MSX1 (msh homeobox 1)
- NPAS2 (neuronal PAS domain protein 2)
- NPEPL1 (aminopeptidase like 1)
- NQO2 (N-ribosyldihydronicotinamide:quinone dehydrogenase 2)
- NSUN6 (NOP2/Sun RNA methyltransferase 6)
- PCBD1 (pterin-4 alpha-carbinolamine dehydratase 1)
- PCLAF (PCNA clamp associated factor)
- PKLR (pyruvate kinase L/R)
- PLEKHH3 (pleckstrin homology, MyTH4 and FERM domain containing H3)
- PPIL2 (peptidylprolyl isomerase like 2)
- PROM1 (prominin 1)
- RB1 (RB transcriptional corepressor 1)
- REEP4 (receptor accessory protein 4)
- RPA1 (replication protein A1)
- RREB1 (ras responsive element binding protein 1)
- TXNRD1 (thioredoxin reductase 1)
- WASHC4 (WASH complex subunit 4)
- ZNF148 (zinc finger protein 148)
- ZNF783 (zinc finger protein 783)
- ZNHIT2 (zinc finger HIT-type containing 2)
- ZNHIT3 (zinc finger HIT-type containing 3)
